Organism: Homo sapiens
Source: Harmonizome dataset LINCS L1000 CMAP Signatures of Differentially Expressed Genes for Small Molecules
Set type: small molecule perturbation
Association: gene-small molecule associations by differential expression of gene following small molecule perturbation
Measurement: gene expression by L1000 assay

Increased expression (146):
- 1060P11.3
- ADM (adrenomedullin)
- AKAP8 (A-kinase anchoring protein 8)
- AKAP8L (A-kinase anchoring protein 8 like)
- ALDH2 (aldehyde dehydrogenase 2 family member)
- ALG13 (ALG13 UDP-N-acetylglucosaminyltransferase subunit)
- APPBP2 (amyloid beta precursor protein binding protein 2)
- ARHGAP15 (Rho GTPase activating protein 15)
- ARID4B (AT-rich interaction domain 4B)
- ATAD2B (ATPase family AAA domain containing 2B)
- ATF3 (activating transcription factor 3)
- ATP1B1 (ATPase Na+/K+ transporting subunit beta 1)
- BCL3 (BCL3 transcription coactivator)
- BPTF (bromodomain PHD finger transcription factor)
- BRD2 (bromodomain containing 2)
- CADM1 (cell adhesion molecule 1)
- CCL2 (C-C motif chemokine ligand 2)
- CCN1 (cellular communication network factor 1)
- CCNL1 (cyclin L1)
- CDKN2AIP (CDKN2A interacting protein)
- CITED2 (Cbp/p300 interacting transactivator with ED-rich tail 2)
- CLK4 (CDC like kinase 4)
- CLU (clusterin)
- CXCL13 (C-X-C motif chemokine ligand 13)
- CXCL8 (C-X-C motif chemokine ligand 8)
- CYP1A1 (cytochrome P450 family 1 subfamily A member 1)
- CYP1B1 (cytochrome P450 family 1 subfamily B member 1)
- DAPK1 (death associated protein kinase 1)
- DDIT3 (DNA damage inducible transcript 3)
- DDIT4 (DNA damage inducible transcript 4)
- DDX42 (DEAD-box helicase 42)
- DNAJC12 (DnaJ heat shock protein family (Hsp40) member C12)
- EFNA1 (ephrin A1)
- EGR1 (early growth response 1)
- EIF5 (eukaryotic translation initiation factor 5)
- FAM13A (family with sequence similarity 13 member A)
- FAM13B (family with sequence similarity 13 member B)
- FNBP4 (formin binding protein 4)
- FOS (Fos proto-oncogene, AP-1 transcription factor subunit)
- FOSB (FosB proto-oncogene, AP-1 transcription factor subunit)
- GADD45B (growth arrest and DNA damage inducible beta)
- GCH1 (GTP cyclohydrolase 1)
- GEM (GTP binding protein overexpressed in skeletal muscle)
- GOLGA4 (golgin A4)
- GTF2H2B (general transcription factor IIH subunit 2B (pseudogene))
- GUSBP3 (GUSB pseudogene 3)
- H1-2 (H1.2 linker histone, cluster member)
- H2AC6 (H2A clustered histone 6)
- H2AC8 (H2A clustered histone 8)
- H2BC10 (H2B clustered histone 10)
- H2BC12 (H2B clustered histone 12)
- H2BC12L (H2B clustered histone 12 like)
- H2BC21 (H2B clustered histone 21)
- H2BC4 (H2B clustered histone 4)
- H2BC5 (H2B clustered histone 5)
- H2BC6 (H2B clustered histone 6)
- H2BC7 (H2B clustered histone 7)
- H2BC8 (H2B clustered histone 8)
- H2BC9 (H2B clustered histone 9)
- H3-3B (H3.3 histone B)
- H4C8 (H4 clustered histone 8)
- HES1 (hes family bHLH transcription factor 1)
- HOXA5 (homeobox A5)
- ICAM1 (intercellular adhesion molecule 1)
- ID2 (inhibitor of DNA binding 2)
- IER2 (immediate early response 2)
- IER3 (immediate early response 3)
- IER5 (immediate early response 5)
- IFRD1 (interferon related developmental regulator 1)
- IKBKE (inhibitor of nuclear factor kappa B kinase subunit epsilon)
- IL32 (interleukin 32)
- ING3 (inhibitor of growth family member 3)
- IRF1 (interferon regulatory factor 1)
- JMJD6 (jumonji domain containing 6, arginine demethylase and lysine hydroxylase)
- JUN (Jun proto-oncogene, AP-1 transcription factor subunit)
- JUNB (JunB proto-oncogene, AP-1 transcription factor subunit)
- KDM3A (lysine demethylase 3A)
- KDM6A (lysine demethylase 6A)
- KHDRBS1 (KH RNA binding domain containing, signal transduction associated 1)
- KLF10 (KLF transcription factor 10)
- KLF6 (KLF transcription factor 6)
- KRCC1 (lysine rich coiled-coil 1)
- KYNU (kynureninase)
- LOC100272216
- LTF (lactotransferrin)
- MAFF (MAF bZIP transcription factor F)
- MAPK1IP1L (mitogen-activated protein kinase 1 interacting protein 1 like)
- MCL1 (MCL1 apoptosis regulator, BCL2 family member)
- MICU2 (mitochondrial calcium uptake 2)
- MUC5B (mucin 5B, oligomeric mucus/gel-forming)
- NAA16 (N-alpha-acetyltransferase 16, NatA auxiliary subunit)
- NFKBIA (NFKB inhibitor alpha)
- NR4A3 (nuclear receptor subfamily 4 group A member 3)
- NUP58 (nucleoporin 58)
- PCGF1 (polycomb group ring finger 1)
- PDLIM5 (PDZ and LIM domain 5)
- PELI1 (pellino E3 ubiquitin protein ligase 1)
- PER2 (period circadian regulator 2)
- PLAGL1 (PLAG1 like zinc finger 1)
- PPM1D (protein phosphatase, Mg2+/Mn2+ dependent 1D)
- PPP1R15A (protein phosphatase 1 regulatory subunit 15A)
- PRKRIP1 (PRKR interacting protein 1)
- PRPF3 (pre-mRNA processing factor 3)
- PSPC1 (paraspeckle component 1)
- PTBP2 (polypyrimidine tract binding protein 2)
- PTP4A1 (protein tyrosine phosphatase 4A1)
- RCOR3 (REST corepressor 3)
- RELB (RELB proto-oncogene, NF-kB subunit)
- RHOB (ras homolog family member B)
- RIOK3 (RIO kinase 3)
- RNFT1 (ring finger protein, transmembrane 1)
- RSRC2 (arginine and serine rich coiled-coil 2)
- S100A7 (S100 calcium binding protein A7)
- SAT1 (spermidine/spermine N1-acetyltransferase 1)
- SFRP1 (secreted frizzled related protein 1)
- SLC16A6 (solute carrier family 16 member 6)
- SLC2A6 (solute carrier family 2 member 6)
- SLC5A6 (solute carrier family 5 member 6)
- SMIM7 (small integral membrane protein 7)
- SNAPC1 (small nuclear RNA activating complex polypeptide 1)
- SNHG32 (small nucleolar RNA host gene 32)
- SOX4 (SRY-box transcription factor 4)
- SREK1 (splicing regulatory glutamic acid and lysine rich protein 1)
- SRSF7 (serine and arginine rich splicing factor 7)
- SUPT7L (SPT7 like, STAGA complex subunit gamma)
- SYNGR3 (synaptogyrin 3)
- TCIM (transcriptional and immune response regulator)
- THUMPD2 (THUMP domain 2 tRNA and snRNA guanosine methyltransferase)
- TIPARP (TCDD inducible poly(ADP-ribose) polymerase)
- TKTL1 (transketolase like 1)
- TLK2 (tousled like kinase 2)
- TNFAIP2 (TNF alpha induced protein 2)
- TNFAIP3 (TNF alpha induced protein 3)
- TNFRSF12A (TNF receptor superfamily member 12A)
- TRIM33 (tripartite motif containing 33)
- TSC22D1 (TSC22 domain family member 1)
- TUFT1 (tuftelin 1)
- TXNIP (thioredoxin interacting protein)
- TXNL4B (thioredoxin like 4B)
- WSB1 (WD repeat and SOCS box containing 1)
- YPEL5 (yippee like 5)
- YTHDC1 (YTH N6-methyladenosine RNA binding protein C1)
- ZCCHC8 (zinc finger CCHC-type containing 8)
- ZFP36 (ZFP36 zinc finger CCCH-type)
- ZMYM2 (zinc finger MYM-type containing 2)
- ZMYM5 (zinc finger MYM-type containing 5)

Decreased expression (106):
OLFML3 LMO2 NMU ATP1B3 PARP1 DDAH2 HNRNPA0 ENDOD1 IMPDH2 THAP11 GAS6 SPINK4 CTSB CKLF PLA2G2A B3GNT1 IGFBP6 AHNAK IGF1R AP2B1 FEN1 MRPL11 STMN1 ABHD2 SLC7A1
TFDP1 THAP12 RPS6KA2 C14orf132 MME CD9 GLUD1 YBX3 CMTM6 AHNAK2 KANK1 RALGDS EYA2 PLBD1 TLE1 MAT2A MGAT2 PSRC1 TPST2 ASS1 LGALS4 VAT1 TMEM109 H2AX CCNA2
AUTS2 FCGBP GJA1 HMGB3 PODXL SERPINB5 EMP2 TBC1D16 PRSS23 SCD DACH1 HSPA1A TSPAN13 ANXA11 SEMA3F SNN TM9SF2 FCGRT BASP1 CDC42EP3 OLFM4 KCTD12 GNPDA1 CANT1 LAMP5
ME1 MPPED2 CTSZ MXRA7 CD93 DSP FHL1 IPO5 ADIRF LIPA BIN1 TMEM97 TM4SF1 RCN2 NDRG2 RPA1 HNRNPAB SFN PPP3CA ATP9A LAMP1 FAR2 BCHE TNNT1 INSIG1
CDH1 RAP2A SKP2 TMSB15A CHAC1 CCDC85B

Gene list: BRD-K76674262_-666_MCF7_6.0_h_10.0_um
